sulfapyridine-2538
Homo sapiens, Harmonizome dataset CMAP Signatures of Differentially Expressed Genes for Small Molecules

Set type: small molecule perturbation
Association: gene-small molecule associations by differential expression of gene following small molecule perturbation
Measurement: gene expression by microarray

Increased expression (100):
- ACVRL1 (activin A receptor like type 1)
- AGFG2 (ArfGAP with FG repeats 2)
- ANG (angiogenin)
- APOF (apolipoprotein F)
- ASPA (aspartoacylase)
- B4GALT1 (beta-1,4-galactosyltransferase 1)
- B4GALT6 (beta-1,4-galactosyltransferase 6)
- BIN1 (bridging integrator 1)
- BLZF1 (basic leucine zipper nuclear factor 1)
- C1QTNF3 (C1q and TNF related 3)
- CASKIN2 (CASK interacting protein 2)
- CEMP1 (cementum protein 1)
- CEP15 (centrosomal protein 15)
- CFP (complement factor properdin)
- CHRNB2 (cholinergic receptor nicotinic beta 2 subunit)
- COL18A1 (collagen type XVIII alpha 1 chain)
- CPSF1 (cleavage and polyadenylation specific factor 1)
- CRY2 (cryptochrome circadian regulator 2)
- CUEDC1 (CUE domain containing 1)
- CYP4F11 (cytochrome P450 family 4 subfamily F member 11)
- DCT (dopachrome tautomerase)
- DMTN (dematin actin binding protein)
- DUSP1 (dual specificity phosphatase 1)
- EDDM3B (epididymal protein 3B)
- EGR1 (early growth response 1)
- EPHA4 (EPH receptor A4)
- FGFR2 (fibroblast growth factor receptor 2)
- FPR1 (formyl peptide receptor 1)
- GBP2 (guanylate binding protein 2)
- GJA4 (gap junction protein alpha 4)
- GNRH1 (gonadotropin releasing hormone 1)
- GULP1 (GULP PTB domain containing engulfment adaptor 1)
- H2BC11 (H2B clustered histone 11)
- HCFC1 (host cell factor C1)
- HLA-DRB4 (major histocompatibility complex, class II, DR beta 4)
- HPGD (15-hydroxyprostaglandin dehydrogenase)
- ICAM5 (intercellular adhesion molecule 5)
- IFNB1 (interferon beta 1)
- IFT22 (intraflagellar transport 22)
- IGFBP5 (insulin like growth factor binding protein 5)
- ISYNA1 (inositol-3-phosphate synthase 1)
- ITGB5 (integrin subunit beta 5)
- KCNG1 (potassium voltage-gated channel modifier subfamily G member 1)
- KIR2DS4 (killer cell immunoglobulin like receptor, two Ig domains and short cytoplasmic tail 4 (gene/pseudogene))
- KRTAP5-9 (keratin associated protein 5-9)
- LPAR1 (lysophosphatidic acid receptor 1)
- LSAMP (limbic system associated membrane protein)
- MMP19 (matrix metallopeptidase 19)
- MSRB2 (methionine sulfoxide reductase B2)
- MTSS1 (MTSS I-BAR domain containing 1)
- N4BP2L2-IT2 (N4BPL2 intronic transcript 2)
- NLRP1 (NLR family pyrin domain containing 1)
- NPTXR (neuronal pentraxin receptor)
- NR0B1 (nuclear receptor subfamily 0 group B member 1)
- OLFML2A (olfactomedin like 2A)
- ONECUT1 (one cut homeobox 1)
- PDE4D (phosphodiesterase 4D)
- PEG10 (paternally expressed 10)
- PLSCR3 (phospholipid scramblase 3)
- PPP1R26 (protein phosphatase 1 regulatory subunit 26)
- PRM2 (protamine 2)
- PSD3 (pleckstrin and Sec7 domain containing 3)
- RARA (retinoic acid receptor alpha)
- RASGRF1 (Ras protein specific guanine nucleotide releasing factor 1)
- RBMY2FP (RNA binding motif protein Y-linked family 2 member F, pseudogene)
- RDH5 (retinol dehydrogenase 5)
- RHOD (ras homolog family member D)
- RIMS3 (regulating synaptic membrane exocytosis 3)
- ROCK2 (Rho associated coiled-coil containing protein kinase 2)
- RPS4Y1 (ribosomal protein S4 Y-linked 1)
- RSPH14 (radial spoke head 14 homolog)
- RUNDC3B (RUN domain containing 3B)
- RYR2 (ryanodine receptor 2)
- SAA4 (serum amyloid A4, constitutive)
- SFTPB (surfactant protein B)
- SH3BP1 (SH3 domain binding protein 1)
- SIGLEC8 (sialic acid binding Ig like lectin 8)
- SIGLEC9 (sialic acid binding Ig like lectin 9)
- SLC16A2 (solute carrier family 16 member 2)
- SLC4A8 (solute carrier family 4 member 8)
- SLC6A8 (solute carrier family 6 member 8)
- SMTN (smoothelin)
- SNCG (synuclein gamma)
- SOX13 (SRY-box transcription factor 13)
- SULT2B1 (sulfotransferase family 2B member 1)
- TCF7L2 (transcription factor 7 like 2)
- TEAD3 (TEA domain transcription factor 3)
- TMCC1 (transmembrane and coiled-coil domain family 1)
- TMPRSS2 (transmembrane serine protease 2)
- TNK1 (tyrosine kinase non receptor 1)
- TRAPPC9 (trafficking protein particle complex subunit 9)
- TRGV5 (T cell receptor gamma variable 5)
- TRIM23 (tripartite motif containing 23)
- TSKU (tsukushi, small leucine rich proteoglycan)
- TTC12 (tetratricopeptide repeat domain 12)
- UMPS (uridine monophosphate synthetase)
- ZNF280A (zinc finger protein 280A)
- ZNF646 (zinc finger protein 646)
- ZNF821 (zinc finger protein 821)
- ZNF862 (zinc finger protein 862)

Decreased expression (99):
ACADS, ADAM15, BAG4, BPGM, C5, CBX4, CCDC106, CD300C, CDON, CEP83, CHMP6, CHPF, CHRNA5, CYP2R1, DDX31, DDX43, DEFB1, DEPDC1, DGCR11, DHRS11, DHX57, DNAL4, ERN2, F8, FJX1,
FOXN2, GAA, GDE1, GLTP, GNG7, GPALPP1, GSTCD, H1-4, H3C2, HYMAI, IL4R, INF2, ITPKB, KANSL1L, KCNA3, KCNK5, KCTD20, KDM7A, KIF23, KLF1, KMT5A, KRT81, KYAT1, LGR4, LIMD2,
LIME1, LRRC41, LYPLA2P1, MBTD1, MICOS10P1, MRM1, MRPL44, MYOC, NAGPA, NDUFAF7, NFKBIB, NFS1, NUS1P3, OASL, OPRPN, PIGL, PIP, PLA2G15, PLCB3, POLR1F, POM121, PPP4R3B, PPT2, PRRG4, PTGES2,
PWP2, QTRT1, RNF122, RNF126P1, RNF25, RRP1, RUSC2, SIK1, SLC20A2, SURF2, TAF13, TBL3, TRAPPC13, TRPC4AP, TRPV1, TSPAN13, TXLNG, URB2, VNN2, WDR91, ZBTB6, ZC3H12A, ZDHHC14, ZNF322P1
